Organism: Homo sapiens
Source: Enrichr library LINCS L1000 Chem Pert
Set type: genes differentially expressed after treatment with a drug or compound
Resource: https://clue.io/

Up-regulated or higher (196):
DRAM1 PLCE1 CAPN10 IFNGR1 ALDH3A2 BIRC2 PTPRF CPD ANKRD12 CEP76 EN1 PPIB SUB1 TBC1D1 FOXC2 DMWD CD44 ATP11B CTF1 HSPH1 TCP11L1 CCDC106 PRCP CAV2 DCAF11
PTK2B AMZ2 MYO10 GPR22 CLN3 IKBKE ACTG1 KNOP1 SH3BP5 AHR ZC3H7B LARP1 GMPPA LRP2 CENPI TAF4 HNF4A AMDHD2 DNPH1 PLXNA1 SYNGR3 ARHGAP35 CACTIN BBX AKR1B1
PRKAG2 HLTF HIGD1B DKK3 SLC5A6 NTRK2 PMM2 SORBS3 FAIM NPHP4 CENPS MELK PRB1 LOXL1 ABHD6 FNBP1 CYP46A1 ERLIN1 COLGALT2 EPOR AP1M2 DDX31 CCR9 LAP3 HNRNPAB
FBL HEMK1 EP300 NR2F6 CYP51A1 GET3 HAS1 CCNB1 HIGD2A DGCR11 APOO REG1CP FSCN1 CDC40 GTF2H3 FBXL12 CALM3 BCR TCERG1 ADH5 ERG RAD51C CEP85 NUSAP1 GRM1
DPY19L2P2 CD81 CACNG5 OR10H2 KXD1 FN1 FAM131B CBX3 PNLIPRP2 HLF PHGDH IGHM ATP11A CALM1 BSPRY LRPAP1 CYLD AK2 AHSA1 CHD8 NR0B2 AASS HEBP1 GRN G6PC2
COQ8A DICER1 HOXA10 CDHR1 F11R HADHA ASB4 ALDH3A1 IDUA HSP90B1 ADRA2A PTN AQP1 NOSIP VWA7 DYNLT1 CCL25 COPZ2 INPP5D CCDC59 UTP14A CACNA1I APBA1 PNMA2 SLC19A4P
ATP5F1D STIMATE TLCD3A KIF18B BATF ABCA5 ACO2 MPIG6B ARHGAP32 RHOV EDEM3 CARMIL1 REEP5 CLN5 CASP6 NUDT7 ANXA4 HOXA1 TIMP3 TRAPPC11 AKAP8L JPT2 CRKL ARIH1 HNF4G
CNPY2 GABRB3 HOMER2 RFC2 SLC14A2 PCLAF ARL4C DNAH9 C5 C3 ALDOB CAPZA2 LGI1 OR10J1 C11orf71 MEST AKAP9 ZNF586 NREP AGK BCLAF1

Down-regulated or lower (92):
- KIR3DX1 (killer cell immunoglobulin like receptor, three Ig domains X1 (pseudogene))
- CD86 (CD86 molecule)
- CTTN (cortactin)
- KRT31 (keratin 31)
- ISL1 (ISL LIM homeobox 1)
- DPT (dermatopontin)
- AP1S1 (adaptor related protein complex 1 subunit sigma 1)
- APRT (adenine phosphoribosyltransferase)
- PPIG (peptidylprolyl isomerase G)
- L1CAM (L1 cell adhesion molecule)
- CLUL1 (clusterin like 1)
- CYP4A11 (cytochrome P450 family 4 subfamily A member 11)
- ATP9A (ATPase phospholipid transporting 9A)
- B4GALT1 (beta-1,4-galactosyltransferase 1)
- ACTR5 (actin related protein 5)
- ATRX (ATRX chromatin remodeler)
- NIBAN1 (niban apoptosis regulator 1)
- GNG5 (G protein subunit gamma 5)
- L1TD1 (LINE1 type transposase domain containing 1)
- COPS7B (COP9 signalosome subunit 7B)
- CCR1 (C-C motif chemokine receptor 1)
- LHCGR (luteinizing hormone/choriogonadotropin receptor)
- ADK (adenosine kinase)
- PSMD10 (proteasome 26S subunit, non-ATPase 10)
- LAGE3 (L antigen family member 3)
- BBIP1 (BBSome interacting protein 1)
- IREB2 (iron responsive element binding protein 2)
- DNAH3 (dynein axonemal heavy chain 3)
- AKAP13 (A-kinase anchoring protein 13)
- CD7 (CD7 molecule)
- ACOT7 (acyl-CoA thioesterase 7)
- PIN1 (peptidylprolyl cis/trans isomerase, NIMA-interacting 1)
- GGCX (gamma-glutamyl carboxylase)
- PIK3R4 (phosphoinositide-3-kinase regulatory subunit 4)
- EVA1B (eva-1 homolog B)
- OXCT1 (3-oxoacid CoA-transferase 1)
- CTSE (cathepsin E)
- GABBR2 (gamma-aminobutyric acid type B receptor subunit 2)
- DAG1 (dystroglycan 1)
- ABCE1 (ATP binding cassette subfamily E member 1)
- DOCK6 (dedicator of cytokinesis 6)
- COPB2 (coat protein complex I subunit beta 2)
- IL13RA1 (interleukin 13 receptor subunit alpha 1)
- NPM1 (nucleophosmin 1)
- CCNC (cyclin C)
- LSR (lipolysis stimulated lipoprotein receptor)
- CDC16 (cell division cycle 16)
- ASCL1 (achaete-scute family bHLH transcription factor 1)
- ATF4 (activating transcription factor 4)
- ETF1 (eukaryotic translation termination factor 1)
- PPFIBP2 (PPFIB scaffold protein 2)
- NRP1 (neuropilin 1)
- CPSF7 (cleavage and polyadenylation specific factor 7)
- CD84 (CD84 molecule)
- IFT74 (intraflagellar transport 74)
- CTNNA1 (catenin alpha 1)
- BABAM2 (BRISC and BRCA1 A complex member 2)
- PPIA (peptidylprolyl isomerase A)
- GALNT10 (polypeptide N-acetylgalactosaminyltransferase 10)
- SHTN1 (shootin 1)
- LPGAT1 (lysophosphatidylglycerol acyltransferase 1)
- FEZ2 (fasciculation and elongation protein zeta 2)
- STAT5B (signal transducer and activator of transcription 5B)
- IKBKE (inhibitor of nuclear factor kappa B kinase subunit epsilon)
- CD47 (CD47 molecule)
- CNTNAP1 (contactin associated protein 1)
- PSME2 (proteasome activator subunit 2)
- DYNLL1 (dynein light chain LC8-type 1)
- NOTCH2 (notch receptor 2)
- COPS8 (COP9 signalosome subunit 8)
- CACNA1I (calcium voltage-gated channel subunit alpha1 I)
- PIGF (phosphatidylinositol glycan anchor biosynthesis class F)
- EMX1 (empty spiracles homeobox 1)
- CHIC2 (cysteine rich hydrophobic domain 2)
- EHBP1 (EH domain binding protein 1)
- ASB1 (ankyrin repeat and SOCS box containing 1)
- BEND5 (BEN domain containing 5)
- DAXX (death domain associated protein)
- EXTL1 (exostosin like glycosyltransferase 1)
- JMJD6 (jumonji domain containing 6, arginine demethylase and lysine hydroxylase)
- DLK2 (delta like non-canonical Notch ligand 2)
- H2AC8 (H2A clustered histone 8)
- CETN3 (centrin 3)
- PDE4DIP (phosphodiesterase 4D interacting protein)
- WASF3 (WASP family member 3)
- TANC2 (tetratricopeptide repeat, ankyrin repeat and coiled-coil containing 2)
- IFFO1 (intermediate filament family orphan 1)
- FBRS (fibrosin)
- CSNK1G2 (casein kinase 1 gamma 2)
- PEX11A (peroxisomal biogenesis factor 11 alpha)
- TALDO1 (transaldolase 1)
- CA3 (carbonic anhydrase 3)

Set: CPC010 HEPG2 6H-BRD-K92317137-10.0
